Gene set: CPC012 HT29 6H-BRD-K38205437-10.0
Species: Homo sapiens
Database: Enrichr library LINCS L1000 Chem Pert
Set type: genes differentially expressed after treatment with a drug or compound
Resource: https://clue.io/

Up-regulated or higher (12):
NALF2, AIF1, CYP4A11, CCHCR1, ALDOA, PUS7L, CLEC1B, CLEC2B, CBFA2T2, ALDH9A1, CCND3, ARMH3

Down-regulated or lower (9):
ACSBG1 COCH LPGAT1 CACNA1I ACKR4 MIF FAM234B MTCL1 AHCYL2
